CPC007 A549 24H-BRD-K49814456-10.0
Homo sapiens, Enrichr library LINCS L1000 Chem Pert

Set type: genes differentially expressed after treatment with a drug or compound
Resource: https://clue.io/

Up-regulated or higher (47):
- AIMP2 (aminoacyl tRNA synthetase complex interacting multifunctional protein 2)
- AP3B1 (adaptor related protein complex 3 subunit beta 1)
- APBB2 (amyloid beta precursor protein binding family B member 2)
- ARHGAP25 (Rho GTPase activating protein 25)
- ARMC9 (armadillo repeat containing 9)
- ARPP19 (cAMP regulated phosphoprotein 19)
- ASB4 (ankyrin repeat and SOCS box containing 4)
- ASGR2 (asialoglycoprotein receptor 2)
- ATF4 (activating transcription factor 4)
- BAIAP2 (BAR/IMD domain containing adaptor protein 2)
- BCL7A (BAF chromatin remodeling complex subunit BCL7A)
- BLMH (bleomycin hydrolase)
- CASP10 (caspase 10)
- CBL (Cbl proto-oncogene)
- CCNH (cyclin H)
- CD84 (CD84 molecule)
- CEP83 (centrosomal protein 83)
- CHRNA6 (cholinergic receptor nicotinic alpha 6 subunit)
- CIB2 (calcium and integrin binding family member 2)
- CLN5 (CLN5 lysosomal BMP synthase)
- COQ8A (coenzyme Q8A)
- CXCL13 (C-X-C motif chemokine ligand 13)
- CYP2A7 (cytochrome P450 family 2 subfamily A member 7)
- DEXI (Dexi homolog)
- DIPK2B (divergent protein kinase domain 2B)
- DSC3 (desmocollin 3)
- EPHA7 (EPH receptor A7)
- GAS2 (growth arrest specific 2)
- GATA3 (GATA binding protein 3)
- GH1 (growth hormone 1)
- GLP2R (glucagon like peptide 2 receptor)
- GNAI3 (G protein subunit alpha i3)
- GORASP2 (golgi reassembly stacking protein 2)
- GSDME (gasdermin E)
- H1-10 (H1.10 linker histone)
- HADHB (hydroxyacyl-CoA dehydrogenase trifunctional multienzyme complex subunit beta)
- HS2ST1 (heparan sulfate 2-O-sulfotransferase 1)
- ICAM1 (intercellular adhesion molecule 1)
- KDSR (3-ketodihydrosphingosine reductase)
- LHX1 (LIM homeobox 1)
- NOP14-AS1 (NOP14 antisense RNA 1)
- NTRK2 (neurotrophic receptor tyrosine kinase 2)
- PCK2 (phosphoenolpyruvate carboxykinase 2, mitochondrial)
- PRL (prolactin)
- RMC1 (regulator of MON1-CCZ1)
- WDR26 (WD repeat domain 26)
- WIPI1 (WD repeat domain, phosphoinositide interacting 1)

Down-regulated or lower (89):
COPS7B, CCDC91, DR1, IPPK, RREB1, EPS8, NR0B2, SHTN1, NPM1, HAVCR1, FUBP1, ATP2C1, CYBB, TAPBPL, NR2F6, PRY, ID4, TM9SF1, ZWINT, DNMT1, IL22RA1, DNAJC6, PMPCA, TG, ZWILCH,
PGAM1, ARID4B, ITGB1BP1, ANKRD12, NQO2, GJB3, NR0B1, ETS1, IMPDH1, ITGB3, PVR, TBX10, PCNA, INTS9, POLR2I, UCP3, ANXA2P2, IFT74, HTR3A, MAP4K5, RPA1, NRIP3, IGF1R, ATP6V0A1, REEP4,
DTNA, COPS8, NPBWR2, ATP2B3, BMP15, ATOSB, INO80B, RFX1, TCP10L3, NCR1, PRPF18, HMOX1, KAT7, ATP2B2, ATN1, PTGDR, NAV2, CAPN10, IDUA, ZXDC, ST3GAL6, HFE, NSDHL, ZXDB, NPEPL1,
KHDRBS3, PLA2G2E, PPP6R1, PMP22, RARB, PNLIPRP2, CXCR5, AOX1, XK, EDNRB, CDC14A, HUS1, GABBR2, HUNK
